Gene set: Subcellular Afflicted Aneurysm Marfan GSE128101 1
Species: Homo sapiens
Database: Enrichr library RNAseq Automatic GEO Signatures Human
Study: GSE128101
Set type: genes differentially expressed between conditions of a GEO RNA-seq study

Up-regulated or higher (250):
LFNG, TGFBI, DIPK1B, GPRIN3, ACTG2, CXCL11, SELE, KLHL6, ADAMTS4, TREM1, RP11-166B2.1, PTPRN, MYH13, RAMP2, CMKLR1, TMEM51, ENTREP2, EMILIN2, CHST1, SNCAIP, NHSL1, CTHRC1, TMC6, EFNA1, LMNB1,
ARRDC2, CFI, CDC20, RAP1GAP2, HTRA1, RNF144A, TSPAN11, TIMP1, TMEM121B, FASN, PCDHA10, COL22A1, LDLR, LOXL2, EFNB3, ARAP3, SHANK3, C1orf226, CPXM1, ADAMTS2, COL15A1, MAGED4, GPR162, ADAMTS9, CDK18,
RP11-115L11.1, BHLHE40, TMEM273, ALDH1A2, HNRNPA1L3, MVK, CD276, CCL26, CMTM8, KALRN, RASD1, ACP5, ARRB1, NYAP1, PROCR, SHCBP1, SORBS3, CSF3, SPATC1L, PCDH19, TTK, PGF, SOCS3, EBF3, CTSB,
TAMALIN, CREG2, ADA, SAPCD1, RP11-977G19.10, PEDS1, SLC29A1, IRX5, MERTK, SRPX2, C2CD4A, TP53I11, MKI67, BTG1, DUSP5, COL27A1, CHCHD10, COL5A3, P3H1, PCDHB3, NOD1, CRACR2A, IRX2, TLE2, NEK2,
PLK4, TREML3P, TBX6, KLRG1, KAZN, HRC, SH3BP2, SLC25A29, AMZ1, TROAP, COL18A1, AC255361.1, DAPK2, COL4A1, SPON2, SH2D3C, MATCAP1, TNFSF15, SEMA3G, PCDHAC2, HYAL1, VASH1, RIPK3, CHRNA7, PRKAR2B,
TRPV4, CTC-435M10.3, LDLRAD2, NSG1, PRDM1, COLGALT1, ADCY4, SMN1, CLSPN, PTGS1, C11orf96, FOXM1, SMOC1, NOL4L, CALCRL, TFPI2, TCN2, EPHB4, FERMT3, S1PR5, SYT17, FADS2, ZDHHC14, SLC24A3, CCRL2,
RAPGEF1, NOTCH1, NACAD, PCBP3, RFTN1, NPIPA8, ENO2, ACVRL1, NCAPG, MYH1, CRLF1, SULT1C4, ERAP2, SREBF1, RP5-850E9.3, SPOCD1, ID4, PRXL2A, HLA-DRB1, GMDS, P4HA3, ITPRIP, SLC7A7, GRIN2D, RPSAP70,
MMP17, FSD1, FRAT2, SYCE1, SULF2, HMMR, RAB15, HLX, RRM2, CDK1, COL4A2, KIF20A, ADORA2A, PBK, PKIG, HMOX1, MAGED4B, ICOSLG, SLC27A3, EMP1, NOTCH3, PTPRN2, DLGAP5, FHOD1, TSPAN14,
NRP2, MDFI, ACKR3, ZNF792, OLFM2, CH507-9B2.1, CST2, C22orf23, RND1, HAUS8, SGO1, IL21R, BUB1B, PLXND1, NFATC2, PCDH1, EDNRB, RAI2, PGD, SLC19A1, SLC16A13, MSX2, RADIL, CRHBP, MBD6,
ACE, INSIG1, GGCT, CNN1, PCSK1, CHST6, LY75-CD302, PCGF2, RAB7B, LAMC2, NETO2, OR2A20P, UAP1L1, HCLS1, PLAU, KCNG1, SH3RF3, UBE2C, BCRP2, PPP1R14C, HSPG2, ADD2, TCIM, NID1, IRX3

Down-regulated or lower (250):
AADAC, ABC7-42404400C24.1, ABCB1, AC009237.17, AC009238.7, AC011330.5, AC026150.6, AC112229.1, ACADL, ACKR4, ADAMTS1, ADGRD1, ADGRG6, ADH1B, ADSS1, AKAP19, AKAP6, ANGPTL1, ANK3, ANKRD13A, ANKRD6, ANKS1B, ANXA8L1, ARAP2, ARNT2,
ARPP21, ASB5, ATP9A, BICC1, BLNK, BMP3, BTBD8, BTC, CACNA2D1, CAMK1D, CCDC141, CCDC144BP, CCDC190, CCDC80, CCN3, CD226, CEACAMP10, CELF2, CEMIP, CFAP299, CFAP57, CHODL, CITED2, CLCA2, CLGN,
CLTRN, CMKLR2, CNKSR2, CNTN3, COL4A3, COL4A5, COL4A6, COL6A6, COLGALT2, CPA4, CPE, CPED1, CPM, CTD-2207O23.3, CTTNBP2, CYP11A1, DCN, DHRS9, DHX40P1, DKK1, DMGDH, DMRTA1, DNAI3, DOK6, DPP4,
DSCAM, EMB, ENO4, ENTPD3, EPHA3, EPHA5, ERBB4, EVI2A, EVI2B, FAM169A, FAM180A, FAXC, FGL2, FLRT3, FOXD4L5, FOXP2, FRK, FRMD6, FRMPD4, GCSAM, GDF5, GLDN, GLIPR1, GLRB, GNL3LP1,
GP5, GPRC5A, GPRC5C, GRAMD2B, GREM2, GRIK2, GTF2H2B, GULP1, H2AC11, H2AC18, H2BC21, H2BC4, H3C10, H4C15, HEG1, HERC5, HERC6, HLF, HMCN1, HSPB7, IDO1, IFI44L, IFIT2, IFIT3, IFNA1,
IGFBP1, INPP4B, IRAG2, ITGB8, KCNK2, KCNT2, KCTD12, KCTD8, KRT19, LAMA2, LNX2, LOXL4, LRRC15, LRRC17, LUM, MACC1, MAP2, MBP, MEST, MGARP, MID1, MME, MN1, MPP7, MYO1D,
MYOZ2, NCAM1, NEK7, NEXN, NLGN4Y, NPR3, NRG1, NSFP1, NT5C2, NT5DC1, NWD1, OSBPL8, OSR1, PABPC1P4, PAK3, PARP8, PCDH7, PCDH9, PDE5A, PDGFC, PDPN, PEBP4, PID1, PKDREJ, PKIB,
PLCL1, PLSCR4, PLXDC2, PPM1H, PPP1R3C, PRDM6, PRKN, PSG1, PSG5, PTCHD4, RADX, RBMS3, RCAN2, RETREG1, RGPD8, RGS5, RGS7BP, RHOU, RNF180, ROR1, RP11-241F15.1, RP11-449H3.3, RTKN2, RUNDC3B, SAMD12,
SAMD9, SAXO2, SCRN1, SERPINE2, SH2D4A, SH3GL3, SH3RF2, SLC14A1, SLC16A2, SLC26A4, SLC38A1, SLC38A4, SLIT2, SORL1, SPOCK3, SPRY1, SSTR1, STEAP2, STK17B, STK32A, STRADB, SUCNR1, SYNC, TBC1D26, TCHH,
TENT5C, THSD4, TLR3, TMEFF2, TMEM237, TMEM71, TNFRSF10C, TNFRSF11B, TNFSF13B, TNFSF14, TOX, TPTEP1, TRIM14, TRPM3, ULK4P1, UNC79, USP53, UST, VAT1L, VCAN, VNN2, WDR17, XG, ZNF704, ZNRF2P2
